# LJP005 HA1E 24H-CYT387-10

Organism: Homo sapiens
Source: Enrichr library LINCS L1000 Chem Pert
Set type: genes differentially expressed after treatment with a drug or compound
Resource: https://clue.io/

Up-regulated or higher (58):
- ADIRF (adipogenesis regulatory factor)
- AKR1C1 (aldo-keto reductase family 1 member C1)
- AKR1C2 (aldo-keto reductase family 1 member C2)
- AKR1C3 (aldo-keto reductase family 1 member C3)
- ALDH3A2 (aldehyde dehydrogenase 3 family member A2)
- ARL4C (ARF like GTPase 4C)
- BLNK (B cell linker)
- C2CD2 (C2 calcium dependent domain containing 2)
- CAMK2N1 (calcium/calmodulin dependent protein kinase II inhibitor 1)
- CD9 (CD9 molecule)
- CHGB (chromogranin B)
- CLU (clusterin)
- COXFA4L2 (cytochrome c oxidase hypoxia associated subunit FA4L2)
- CPA3 (carboxypeptidase A3)
- DUSP4 (dual specificity phosphatase 4)
- EDEM1 (ER degradation enhancing alpha-mannosidase like protein 1)
- ENO2 (enolase 2)
- EPHX1 (epoxide hydrolase 1)
- ETV1 (ETS variant transcription factor 1)
- FMO3 (flavin containing dimethylaniline monoxygenase 3)
- FRY (FRY microtubule binding protein)
- GCHFR (GTP cyclohydrolase I feedback regulator)
- HBB (hemoglobin subunit beta)
- HK2 (hexokinase 2)
- IDS (iduronate 2-sulfatase)
- IGFBP2 (insulin like growth factor binding protein 2)
- IGL (immunoglobulin lambda locus)
- ISYNA1 (inositol-3-phosphate synthase 1)
- JUP (junction plakoglobin)
- KCNJ2 (potassium inwardly rectifying channel subfamily J member 2)
- KRT19 (keratin 19)
- LIMCH1 (LIM and calponin homology domains 1)
- MLPH (melanophilin)
- MME (membrane metalloendopeptidase)
- MNDA (myeloid cell nuclear differentiation antigen)
- MUC1 (mucin 1, cell surface associated)
- NELL2 (neural EGFL like 2)
- NT5E (5'-nucleotidase ecto)
- ORAI3 (ORAI calcium release-activated calcium modulator 3)
- PPL (periplakin)
- RNF128 (ring finger protein 128)
- SELENOP (selenoprotein P)
- SERPINA1 (serpin family A member 1)
- SLC39A8 (solute carrier family 39 member 8)
- SNAP25 (synaptosome associated protein 25)
- SORBS2 (sorbin and SH3 domain containing 2)
- SPINT2 (serine peptidase inhibitor, Kunitz type 2)
- STMN2 (stathmin 2)
- SULT1A1 (sulfotransferase family 1A member 1)
- SYNE3 (spectrin repeat containing nuclear envelope family member 3)
- TCEA2 (transcription elongation factor A2)
- TFPI (tissue factor pathway inhibitor)
- TPSAB1 (tryptase alpha/beta 1)
- TPSB2 (tryptase beta 2)
- TRAPPC6A (trafficking protein particle complex subunit 6A)
- TRIM2 (tripartite motif containing 2)
- TSPAN4 (tetraspanin 4)
- USP6NL (USP6 N-terminal like)

Down-regulated or lower (71):
- ABL1 (ABL proto-oncogene 1, non-receptor tyrosine kinase)
- ADAM12 (ADAM metallopeptidase domain 12)
- AK4 (adenylate kinase 4)
- AKAP12 (A-kinase anchoring protein 12)
- AMD1 (adenosylmethionine decarboxylase 1)
- AMIGO2 (adhesion molecule with Ig like domain 2)
- APOD (apolipoprotein D)
- AZGP1 (alpha-2-glycoprotein 1, zinc-binding)
- BBOX1 (gamma-butyrobetaine hydroxylase 1)
- BIRC2 (baculoviral IAP repeat containing 2)
- BNIP3 (BCL2 interacting protein 3)
- BZW2 (basic leucine zipper and W2 domains 2)
- CALML5 (calmodulin like 5)
- CFLAR (CASP8 and FADD like apoptosis regulator)
- CKAP4 (cytoskeleton associated protein 4)
- CNN3 (calponin 3)
- CSE1L (chromosome segregation 1 like)
- CXCL14 (C-X-C motif chemokine ligand 14)
- DESI2 (desumoylating isopeptidase 2)
- DKK1 (dickkopf Wnt signaling pathway inhibitor 1)
- DLC1 (DLC1 Rho GTPase activating protein)
- DSP (desmoplakin)
- EFNB2 (ephrin B2)
- EGF (epidermal growth factor)
- FABP5 (fatty acid binding protein 5)
- FABP7 (fatty acid binding protein 7)
- GADD45B (growth arrest and DNA damage inducible beta)
- GPRC5B (G protein-coupled receptor class C group 5 member B)
- GTPBP8 (GTP binding protein 8)
- HIGD1A (HIG1 hypoxia inducible domain family member 1A)
- HMGCS1 (3-hydroxy-3-methylglutaryl-CoA synthase 1)
- HSPA5 (heat shock protein family A (Hsp70) member 5)
- IGFBP3 (insulin like growth factor binding protein 3)
- INHBA (inhibin subunit beta A)
- KIF20A (kinesin family member 20A)
- KRT6B (keratin 6B)
- LMCD1 (LIM and cysteine rich domains 1)
- LTF (lactotransferrin)
- MAGEA6 (MAGE family member A6)
- MARCKS (myristoylated alanine rich protein kinase C substrate)
- ME1 (malic enzyme 1)
- MSMO1 (methylsterol monooxygenase 1)
- MYC (MYC proto-oncogene, bHLH transcription factor)
- NEK7 (NIMA related kinase 7)
- NPM1 (nucleophosmin 1)
- NUP98 (nucleoporin 98 and 96 precursor)
- PALLD (palladin, cytoskeletal associated protein)
- PDLIM3 (PDZ and LIM domain 3)
- PLA2G2A (phospholipase A2 group IIA)
- POLE2 (DNA polymerase epsilon 2, accessory subunit)
- PRDX4 (peroxiredoxin 4)
- PRSS23 (serine protease 23)
- PSMD2 (proteasome 26S subunit ubiquitin receptor, non-ATPase 2)
- REXO2 (RNA exonuclease 2)
- RHOBTB3 (Rho related BTB domain containing 3)
- SERPINE1 (serpin family E member 1)
- SFPQ (splicing factor proline and glutamine rich)
- SLC26A2 (solute carrier family 26 member 2)
- SLC7A5 (solute carrier family 7 member 5)
- TAX1BP3 (Tax1 binding protein 3)
- THBS1 (thrombospondin 1)
- TIMP3 (TIMP metallopeptidase inhibitor 3)
- TMEM165 (transmembrane protein 165)
- TNFAIP3 (TNF alpha induced protein 3)
- TPM1 (tropomyosin 1)
- TSPAN13 (tetraspanin 13)
- TUBB2A (tubulin beta 2A class IIa)
- TXNDC9 (thioredoxin domain containing 9)
- UAP1 (UDP-N-acetylglucosamine pyrophosphorylase 1)
- UGCG (UDP-glucose ceramide glucosyltransferase)
- VCAN (versican)
